Set: CPC018 NPC 24H-d-64131-10.0
Species: Homo sapiens
Database: Enrichr library LINCS L1000 Chem Pert
Set type: genes differentially expressed after treatment with a drug or compound
Resource: https://clue.io/

Up-regulated or higher (92):
- ALOX5AP (arachidonate 5-lipoxygenase activating protein)
- ZNRF4 (zinc and ring finger 4)
- TNPO2 (transportin 2)
- C5 (complement C5)
- UBQLN2 (ubiquilin 2)
- PMAIP1 (phorbol-12-myristate-13-acetate-induced protein 1)
- DPF2 (double PHD fingers 2)
- LHX1 (LIM homeobox 1)
- ITPKA (inositol-trisphosphate 3-kinase A)
- IDUA (alpha-L-iduronidase)
- RAP2A (RAP2A, member of RAS oncogene family)
- G6PC2 (glucose-6-phosphatase catalytic subunit 2)
- NPAS2 (neuronal PAS domain protein 2)
- OSBPL7 (oxysterol binding protein like 7)
- CXCR5 (C-X-C motif chemokine receptor 5)
- NUDT7 (nudix hydrolase 7)
- OR10J1 (olfactory receptor family 10 subfamily J member 1)
- KCNMA1 (potassium calcium-activated channel subfamily M alpha 1)
- ZP2 (zona pellucida glycoprotein 2)
- CYP2A7P1 (cytochrome P450 family 2 subfamily A member 7 pseudogene 1)
- SMNDC1 (survival motor neuron domain containing 1)
- C1orf35 (chromosome 1 open reading frame 35)
- RGS9 (regulator of G protein signaling 9)
- OXA1L (OXA1L mitochondrial inner membrane insertase)
- NBR1 (NBR1 autophagy cargo receptor)
- ECEL1 (endothelin converting enzyme like 1)
- EHMT1 (euchromatic histone lysine methyltransferase 1)
- LSM14A (LSM14A mRNA processing body assembly factor)
- APBA1 (amyloid beta precursor protein binding family A member 1)
- DIO3 (iodothyronine deiodinase 3)
- PIGB (phosphatidylinositol glycan anchor biosynthesis class B)
- CCDC30 (coiled-coil domain containing 30)
- ADAP2 (ArfGAP with dual PH domains 2)
- DCAF6 (DDB1 and CUL4 associated factor 6)
- SH3BP5 (SH3 domain binding protein 5)
- DRAM1 (DNA damage regulated autophagy modulator 1)
- TAF6 (TATA-box binding protein associated factor 6)
- CD40 (CD40 molecule)
- RBM15B (RNA binding motif protein 15B)
- TM9SF1 (transmembrane 9 superfamily member 1)
- RRP8 (ribosomal RNA processing 8)
- PIGF (phosphatidylinositol glycan anchor biosynthesis class F)
- ETF1 (eukaryotic translation termination factor 1)
- MT1G (metallothionein 1G)
- USP1 (ubiquitin specific peptidase 1)
- NRG1 (neuregulin 1)
- NSUN6 (NOP2/Sun RNA methyltransferase 6)
- CLCNKB (chloride voltage-gated channel Kb)
- GUF1 (GTP binding elongation factor GUF1)
- TFCP2 (transcription factor CP2)
- GNAT1 (G protein subunit alpha transducin 1)
- IFNW1 (interferon omega 1)
- PMVK (phosphomevalonate kinase)
- NQO2 (N-ribosyldihydronicotinamide:quinone dehydrogenase 2)
- HNF4A (hepatocyte nuclear factor 4 alpha)
- HUS1 (HUS1 checkpoint clamp component)
- ASRGL1 (asparaginase and isoaspartyl peptidase 1)
- TSC22D3 (TSC22 domain family member 3)
- ARHGEF16 (Rho guanine nucleotide exchange factor 16)
- EIF5B (eukaryotic translation initiation factor 5B)
- ANXA11 (annexin A11)
- COPS3 (COP9 signalosome subunit 3)
- BMP10 (bone morphogenetic protein 10)
- ID4 (inhibitor of DNA binding 4)
- ITPR1 (inositol 1,4,5-trisphosphate receptor type 1)
- TBC1D1 (TBC1 domain family member 1)
- DST (dystonin)
- HNRNPF (heterogeneous nuclear ribonucleoprotein F)
- ANP32E (acidic nuclear phosphoprotein 32 family member E)
- POP4 (POP4 ribonuclease P/MRP subunit)
- ZNF768 (zinc finger protein 768)
- ADAM12 (ADAM metallopeptidase domain 12)
- KAT8 (lysine acetyltransferase 8)
- CHRNA4 (cholinergic receptor nicotinic alpha 4 subunit)
- NTRK2 (neurotrophic receptor tyrosine kinase 2)
- CCL5 (C-C motif chemokine ligand 5)
- MAP2K2 (mitogen-activated protein kinase kinase 2)
- PPARG (peroxisome proliferator activated receptor gamma)
- SMC1A (structural maintenance of chromosomes 1A)
- ZNF839 (zinc finger protein 839)
- ERLIN1 (ER lipid raft associated 1)
- TDRD3 (tudor domain containing 3)
- CTBP2 (C-terminal binding protein 2)
- MEIS3P1 (Meis homeobox 3 pseudogene 1)
- SLC5A6 (solute carrier family 5 member 6)
- CDK10 (cyclin dependent kinase 10)
- HTR5A (5-hydroxytryptamine receptor 5A)
- ARHGAP11A (Rho GTPase activating protein 11A)
- CYP2W1 (cytochrome P450 family 2 subfamily W member 1)
- FFAR2 (free fatty acid receptor 2)
- IQGAP1 (IQ motif containing GTPase activating protein 1)
- NCR3 (natural cytotoxicity triggering receptor 3)

Down-regulated or lower (62):
AICDA AKT1 CENPN FHL2 CEBPD NPBWR2 GGCX CEBPE TPM1 ARHGAP35 MSH6 CDH2 HMGN2 EPX BIRC2 EPS8 PMM2 TMEM267 ZNF862 BNIP3L CPNE6 CDC42BPA PSMA7 SNX13 ERBB2
CD1B COPB2 DNAJC9 TGFBR2 GYG2 BLCAP CDKN2D DDR1 ALDH18A1 DNAJB1 C1orf56 ATP6V1D SMARCD2 DNAH3 RETREG2 CNTFR ALDH6A1 ARL6IP4 HIF3A ATP2A3 DDOST APPBP2 HNRNPL CCL18 ATG12
ACTN2 FN3K DPT APEH BAHD1 NRIP1 ODAD2 ELK1 CIAO3 ABHD5 STAMBP CRHR2
